# F2RL1 knockdown 96h HA1E

Organism: Homo sapiens
Source: Enrichr library L1000 Kinase and GPCR Perturbations
Set type: genes differentially expressed after knockdown, knockout, mutation or overexpression of the named gene
Resource: https://clue.io/

Up-regulated or higher (300):
RXRG, RSL1D1, EVL, ZNF778, FAM174C, KLHDC2, FBXL15, FANCA, PTGS1, SGTA, ABCC8, LOC100287483, DOCK10, UTP6, PLEKHF2, CYP2W1, CYP2R1, PIGN, CXCL8, KLHL29, BLTP2, GLUD2, NCOA1, PPIH, GPATCH1,
CKS1B, BMP8B, IL19, SLITRK2, PTGFR, EDDM3B, MRPL28, NOL12, FABP2, WDR70, ATP6AP2, PCBP4, SNX5, RBPJ, INTS9, NUDT3, ADAMTSL4, HRH2, CYLC1, WDR19, GRIK3, SMAD9, DDX18, KCNK15, TEX14,
RAB4A, UNC45A, H4C4, MAP3K4, USP8, DNAJC4, TTTY2, PHLPP2, PTPRJ, GMEB1, SUGP1, KPTN, B9D1, ELMO3, CYLC2, LTB4R, ACO2, C1QL1, BCOR, OAZ3, KCNQ3, MSL3, DDO, GRHL2, PRKD1,
FOXO4, ABI1, MYT1, TMEM147, PAX2, SYNPO2L, APPL1, LY6G6E, SDF4, PRMT2IP, UGT2B17, SCIN, ANKRD40CL, CRISP1, PATJ, APOL2, TMED3, AP2S1, USP27X, RAB40A, CLCA2, LMAN2, PDLIM4, ZNF45, PARD6A,
OTUD4, SNTG2, NXT1, RPA4, SLC39A9, RPS16, SELL, ARMH3, SND1-IT1, SNX2, LSM12, COL3A1, CACNG5, PDXDC1, PXN, FBXW4, DESI2, ABCA11P, HDAC2, HNRNPH2, CCDC69, HSP90B1, SLC8A1, SALL1, CD40,
OSBPL2, FBXO40, ZBTB39, ELOA, RSPH14, KLF8, PIK3CG, OSBP, LCN2, ZNF224, WWC3, NT5C, DBF4B, SIGMAR1, NAT1, VPS35L, TTC12, RNFT2, SLC25A44, ADISSP, ASTN1, NOC4L, FLT1, NFAT5, SNRPD3,
CASP4, CDKL3, TOP3A, POLR3D, ARIH2, FHL5, SEMA3D, SF3A3, MEAF6, GNB5, SEPHS1, OGFOD1, PDCD11, H2BC12L, CANT1, SLC4A7, CXCR4, NCK2, YWHAQ, RALGDS, ASAH1, SRRT, KRR1, CYP11B2, PLEKHM2,
FZR1, AMD1, ZNF613, CEP162, PML, HHLA2, AFF1, SLC9A2, H3C8, PDZRN4, CDH18, SKIC8, EML3, SLC7A6, CLPX, PCYT1A, HNRNPA1, GML, LGALS3BP, RPS17, SP3, PTPN6, NAA15, PHF2, EXOC5,
LDHAL6B, OGA, TAP2, NUFIP1, GLT8D2, OR12D3, ARFIP1, BAMBI, NPRL2, NKIRAS2, TBL1XR1, UNC5C, BMP3, CNTNAP3B, TMC7, URB1, NAA40, L3MBTL1, FOXE1, NGFR, CTC1, WDR44, TF, SMAD4, BRD2,
CSTA, MYH15, VPS13A, HOOK2, PNPLA2, CC2D1A, MRPL58, CD177, CBFA2T3, CDA, NABP2, ART3, HDDC2, RNF8, UBTF, IPO5, SND1, NPHP4, SLC6A16, THOC2, KLRA1P, RNF144A, RALGPS1, PTPN1, ISG20L2,
SYNC, FCER1G, ZC3H7A, LRRC1, AKAP8, APIP, GHR, CDH7, PPP4R2, OR10H3, SSNA1, SLCO1A2, LARGE1, KIF22, PRSS21, TFAP2C, TAF5, ALG6, RABGGTB, NCOR1, SAFB, LOC157627, IER3, ANKZF1, NCAPH2,
HAT1, HERC2P3, PPFIA4, RAB33A, DDX1, H2BC6, FUT4, HNF1B, DYRK1A, KLHL24, RBBP4, PRY, ZNF35, PHLDB1, FGFR2, DBT, RORB, ZNF415, ZNF609, EIF4E, RYK, CYP2U1, ERCC3, BRS3, SH3BGR

Down-regulated or lower (300):
AARS1 ABCC4 ACACB ACTG2 ADAM9 ADARB1 ADCY2 ADM ADRA1D AFDN-DT AFF3 AGTR2 AMIGO2 ANGPTL3 ANXA11 APEX1 APLNR APOF ASCL3 ATF6B ATG10 ATP11B AVL9 BFSP2 BMP1
C5orf22 CA5BP1 CACNB2 CACNG1 CAMK2G CAPN2 CCN1 CCN2 CCNB1 CCT3 CD9 CDC42BPA CDKN2B CHRNA6 CLDN9 COL5A3 COL6A1 CORO1A CORO1B COTL1 CPN1 CPS1-IT1 CRABP2 CRB1 CROCCP3
CSNK1E CST1 CUL9 CYP2A13 CYP2A7P1 CYP2B7P CYP2C8 CYP2D6 CYP3A4 CYP7B1 DAO DAZAP2 DCAF1 DCX DDX47 DEPDC5 DIPK1A DIS3 DISC1 DNAJA4 DNTTIP2 DOK2 DRC4 DSTYK E4F1
EMILIN1 ENTPD6 EPB41L2 EPS15L1 ESRRB EXOSC9 F10 F13B FAM120C FAM8A1 FBXL18 FGF17 FGF21 FGF22 FILIP1L FKBP4 FLAD1 FLNC FLRT2 FOXM1 FRYL GAD2 GBX2 GDNF GHSR
GMEB2 GMFG GNAT2 GOLT1B GPR161 GPR75 GPT GTF2F1 GUF1 GYS1 H1-1 H2BC13 HADH HCN4 HIC1 HMOX2 HOXB3 HTR5A IDE IFNA2 IFNB1 IFT54 IL21R ILKAP KCNA2
KCNAB2 KCTD2 KIF5A KIR2DL1 KLHL1 KMT2D KXD1 LAD1 LASP1 LBR LGR4 LHB LINC00574 LINC01711 LOC440792 LOC647070 LOC92249 LPCAT3 LPP LRRC20 LRRC75B MAP3K9 MARK4 MATN2 MBTPS2
MFAP3 MID1 MIP MMP11 MNMIP1 MPI MRNIP MRPL13 MRPL35 MTMR8 MTNR1B MXD3 MYH13 MYH14 MYO1F MYO5A MYOM1 NBR2 NCAM2 NCKAP1 NDUFA13 NDUFA9 NIF3L1 NKX2-5 NOVA2
NXN OBSCN OCM2 OR10C1 OSGIN1 PAQR6 PARVA PARVB PDK3 PDLIM7 PEX19 PFKFB4 PHF20L1 PICALM PIGC PIN4 PKD1 PLEKHH3 PLXNA3 PMS2P2 POLR2J4 POLR3E POLRMT PON1 PPIB
PPME1 PPP4R4 PRDX6 PROC PRR13 PTCD1 PTPRK PXDN R3HCC1 R3HDM4 RAB3IL1 RAB5A RAD51AP1 RAE1 RAP1GAP RBPJL RECQL5 RENBP RFPL3 RFTN1 RGCC RHBG RIC3 RMDN3 RND3
RNF2 RPS13 RRH RRM2 RSPH6A RTEL1 RTL10 SCAND2P SCGB1D2 SCGB2A1 SCN1B SCN2B SDC1 SENP7 SERPINF2 SETD1B SF3A2 SINHCAF SIRPA SLA SLC10A1 SLC16A10 SLC35E2B SLC38A1 SLC39A14
SLC52A2 SLC7A4 SMYD2 SOCS7 SORBS3 SRR ST8SIA2 ST8SIA4 SUPT5H SUPT6H SURF1 SYNJ1 TAFAZZIN TAGLN TBL1Y TES THRB TIMP1 TLE5 TMEM53 TMEM8B TMSB10 TNFAIP2 TP53I3 TRAP1
TRPC7 TTPA UBE2I UBE3A UBL4A UPK2 VANGL1 VAV1 VEGFD VPS13B VPS35 WDR26 WDR5B XPO4 XRCC5 YIPF1 ZBTB32 ZBTB7A ZDHHC6 ZFAND3 ZNF253 ZNF324 ZNF335 ZNF480 ZWINT
